Organism: Homo sapiens
Source: Harmonizome dataset CM4AI KOLF21J CRISPRi Gene Perturbation Atlas
Set type: gene perturbation
Association: gene-gene perturbation associations by differential expression of gene A following perturbation of gene B
Measurement: gene expression by RNA-seq

Increased expression (273):
PRB2 OVOL1 KLHL10 IL5RA C2orf80 C2CD4A CYP2C19 CSDC2 IMPG2 PABPC1L2B THPO EQTN WEE2 ADAM20 GRM6 RPS21-DT C17orf114 HCRTR2 ZNF835 UBE2U SCGB3A1 TACSTD2 LAMB3 CFAP206 TUBB8
DAPP1 BATF CES5A GSTM5 SLC26A9 IZUMO3 PRICKLE4 MAGEA8 ZFP57 DCAF4L1 GPR151 NRAP OR10A2 TNFSF13 PLXNB3 LYNX1 NMUR1 CHRNA10 TDO2 STEAP4 ZNF804B SLC10A6 OR6J1 ERAP2 PFKFB1
GALR3 BMP5 AVP GFI1 CXCL1 F7 TRPC5OS TMEM71 CCDC38 S100A3 BFSP2 IL2RA AMPD1 CDH5 EXOC1L DNAAF1 SPRR2E SRPK3 HTR3E GATA6 TRPA1 NDP MROH5 PCDHGC3 CAPN9
GBP2 ANGPTL8 IRF2-DT CD8B2 TMEM238L MYMK CFAP107 CBY2 DUSP29 JAML RTL9 LRRC70 BLNK CDKN2A FPR3 RAET1L TBX20 TBX21 SYCP2 CFHR4 KRTAP10-12 GPR75 LAPTM5 CPED1 RS1
SPMIP10 CCR7 TMEM179 KCNT1 TBX3 SLC45A2 TPTE ZNF575 CATSPER3 KCNG4 FOLR1 BOD1L2 KRT13 KLF4 RNASE12 WFDC6 GOLGA6C ADAM2 CALHM3 SLC6A13 TRIM55 IRGM CGB7 DRD2 SCML4
HSPA1L KRT17 PHOSPHO1 CCDC154 LRRC43 CH25H DRD5 CSTA BTNL3 CLRN2 ANKRD63 PTGIR SHISA8 HCK LRRC25 MOBP MYADML2 SERPINB5 CASQ1 CCNA1 OPALIN SMPD3 GJC2 GOLGA8N OR52N4
CALY CTSF COX7B2 ISL2 CHI3L2 P2RX2 PRPH LRRC18 MAOB CRYBA4 EPHA5 NKX6-1 GSTA5 TRHR CARNS1 PTPN7 CD8B SLC24A5 C9orf57 NPAS4 MMP3 PLGLB2 POTEI SLITRK1 CMPK2
TMPRSS15 SPNS3 TGM2 GREM1 PRRX1 SGK2 SIAE PSTPIP1 TOPAZ1 ASCL3 COL11A2 ZNF491 MMP19 PIK3CD TLCD4 ANKRD44 CA10 CRHR1 UBE2A UCP2 TST ZNF496 NUP98 LPAR1 APH1B
CES2 CHCHD6 FIGN SWAP70 PRPF4 PNPLA2 TCTN3 SLC39A5 LDLRAP1 TGFB1I1 CALB2 ASPN TMEM192 POFUT2 TRIM13 GJB7 C15orf40 FBXO21 POLR1G MBD2 SPOPL H2BC15 ACER2 SPDYE10 LCP2
PRB3 GLRB NUTM2G ETV2 CPB2 RANBP10 SLC41A3 VPS18 DDX49 TEX264 CASD1 SLCO6A1 TIMP1 CSNK2A2 PTPRS XRCC4 UGP2 CCL26 RHOXF1 PRDM10 INAFM2 GGA2 LRFN3 DHRSX CTSZ
LIMD2 COL4A2 ZMYND8 POU3F1 UBXN7 KCTD14 HECTD4 PTMS DGKE ATP4A GGT1 NLGN4X SOWAHC ATP6V1F SMYD5 EPOR GNPTG SLIT1 BMP4 SCN5A OSBPL10 TRAPPC13 FASTKD1

Decreased expression (130):
FAM50B HCCS LRP2 EFNB1 LGR6 TMEM102 MMD2 ABTB1 C6orf118 GJD3 KLF5 AWAT1 FAM167B RSPH10B2 BATF2 CAPN14 LYSMD1 GDA SPATA32 FGF18 XKRX NDST4 USP50 H3C14 YY2
ANO3 ALOX15B LRRC66 TMC3 DUSP15 RPS3 PTGER2 C5orf58 ASB9 TIE1 KLK6 ATP9A CTH GHRHR IDH3A PDE11A RPS23 SSNA1 MAGEL2 KCNIP2 DISP1 NALCN HDAC10 RPL32 USP35
EGR1 KRABD3 FGD6 PRH1 ZNF429 C20orf96 ALDH2 ZNF282 NOTCH2NLA TRRAP MRS2 ACTB ARHGAP21 KCNK17 ADAMTSL4 DTX3 NT5C LARP7 GABRA2 LSMEM1 MXRA5 TINCR SERF1B SYNM GPR18
ZNF841 SAXO6 ACTG2 B3GNT4 CACNA1E FUBP3 RPS2 DNPEP DEMA1 ALK NLRC4 NOL3 RNF187 ZFYVE16 CELA2B HTR1E PABPC4L NRG4 WIF1 CCND1 SH3KBP1 VEGFC CCDC78 RGL3 NOSIP
EPB41L2 PNPO PDE10A B2M RPS4X DKKL1 MDGA2 URM1 YY1AP1 RAB32 ARG2 CRIPTO ADGRB2 PHLDB1 C1QBP DET1 ZNF771 KLHDC3 RORA TERF1 ZNF319 CYBC1 TCF7 KCNC1 TRIP4
GPT2 C2orf68 POLD1 ZNF620 TTK

Gene list: RFXAP
regulatory factor X-associated protein. Major histocompatibility (MHC) class II molecules are transmembrane proteins that have a central role in development and control of the immune system. The protein encoded by this gene, along with regulatory factor X-associated ankyrin-containing protein and regulatory factor-5, forms a complex that binds to the X box motif of certain MHC class II gene promoters and activates their transcription. Once bound to the promoter, this complex associates with the non-DNA-binding factor MHC class II transactivator, which controls the cell type specificity and inducibility of MHC class II gene expression. Mutations in this gene have been linked to bare lymphocyte syndrome type II, complementation group D. Transcript variants utilizing different polyA signals have been found for this gene. [provided by RefSeq, Jul 2008] (NCBI Entrez Gene Database, 5994)
